Experiment: STAT3 SIRNA MDAMB468 HUMAN GSE85579 RNASEQ DOWN
Species: Homo sapiens
Database: ChEA3 benchmark signatures
Content: genes that go down after a single transcription factor is knocked out, knocked down or overexpressed (GEO study)

Genes (242):
ABI2 ACLY ADGRG1 ADGRG6 AGRN AHCYL1 AHR ALDH3B2 AMOTL2 ANKRD52 ANXA8 APEX1 API5 APP ARFGEF2 ASPH ASS1 ATP2A2 ATP5F1B BCLAF1 C2CD2 C3 CALU CANX CASP14
CBFB CBX5 CCND1 CCNYL1 CCT6A CCT7 CD164 CD24 CD46 CD59 CDC50A CDK6 CDV3 CELSR2 COLGALT1 COPG1 CSDE1 CSE1L CTNNB1 CTSB CTSD CUL4A CYP1B1 DDR1 DDX17
DDX3X DHCR7 DHX9 DKC1 EEF2 EGFR EIF1AX EIF4B EIF4G1 EIF4G2 EPHB6 F11R FLNA GAA GANAB GFPT1 GPRC5A HIPK1 HIPK3 HLA-A HLA-B HLA-C HMGCS1 HMGN1 HNRNPA1
HNRNPA3 HNRNPK HOMER2 HR HSD17B12 HSP90AB1 HSPA13 HSPA8 HSPD1 HYOU1 IFNGR1 IGFBP3 IL27RA ILF3 INHBA INTS1 IPO5 IRAK1 ITGAV JAK1 KCTD9 KDELR2 KIRREL1 KLC2 KLHL5
KLK6 KPNA1 KRT17 KRT23 KRT5 KRT6B KRT80 L1CAM LAMA5 LAMC1 LANCL2 LGALS3BP LIF LIMS1 LPGAT1 LRPPRC MAGED2 MAN1A1 MCM3 MGAT4A MT-CO1 MT-CO2 MT-CO3 MT-CYB MT-ND1
MT-ND2 MT-ND4 MT-ND5 MTRNR2L12 MVD MYC MYH9 MYO1B NOC2L NOTCH3 NPLOC4 NT5E NUCLEOLIN NUDT3 NUP210 OLFM4 OLFML3 OTUD4 PADI2 PANK3 PDIA3 PDLIM5 PFKL PGK1 PILRB
PITPNB PLXNB2 PNRC2 POLD2 PPP2R1B PPP4R1 PRKCI PRKDC PROM1 PROM2 PTP4A1 PTPN11 PTPRF PXDN QSER1 RAB10 RARRES1 RHOC RIPK4 RNF38 RPL3 RPL7L1 S100A7 SELENOF SELENOI
SERINC1 SFRP1 SFT2D2 SH3BP4 SIGMAR1 SLC12A2 SLC1A6 SLC35E1 SLC39A7 SLC44A2 SLC5A6 SMAP1 SMARCA4 SON SRPRA SSR1 STAG2 STAT3 STEAP4 STRA6 STT3A STT3B SUSD2 SYNCRIP TAGLN2
TAPBP TBL1XR1 TCIRG1 TFRC TGFB2 TGFBI THBS1 TLE3 TMBIM6 TMED5 TMEM123 TMEM132A TNFAIP2 TNFRSF21 TNPO1 TNS3 TOMM20 TP53 TPGS2 TPR TRIM28 TRIM29 TTC3 TTC7A TUBB2A
TUBB6 TWF1 TWSG1 TXLNA TXNDC5 TYK2 UBE2D3 UBE2J1 UBQLN1 URB1 USP22 VARS1 VMA21 WNK2 XPOT ZMPSTE24 ZNF469
